AD-50-WA90_0.1uM
Homo sapiens, Harmonizome dataset NIBR DRUG-seq U2OS MoA Box Gene Expression Profiles

Dose=0.1uM, Sulfanilamide, MEK1 Inhibitors targeting CA1, CA3, CA4, CA5A, CA8, CA11, CA5B, CA10 (Novartis, 5333)

Link: https://pubchem.ncbi.nlm.nih.gov/compound/5333
Set type: drug perturbation
Association: gene-drug perturbation associations by differential expression of gene following drug perturbation
Measurement: gene expression by RNA-seq

Increased expression (4):
PPDPF BUD31 TMSB4X PGP

Decreased expression (22):
- ATP6AP1 (ATPase H+ transporting accessory protein 1)
- PRKD3 (protein kinase D3)
- NMT1 (N-myristoyltransferase 1)
- MSRA (methionine sulfoxide reductase A)
- MT1E (metallothionein 1E)
- SLC10A3 (solute carrier family 10 member 3)
- STK24 (serine/threonine kinase 24)
- COG3 (component of oligomeric golgi complex 3)
- NME1 (NME/NM23 nucleoside diphosphate kinase 1)
- JPT1 (Jupiter microtubule associated homolog 1)
- TMEM243 (transmembrane protein 243)
- DUSP12 (dual specificity phosphatase 12)
- TXNL4A (thioredoxin like 4A)
- NME1-NME2 (NME1-NME2 readthrough)
- STXBP1 (syntaxin binding protein 1)
- TMSB10 (thymosin beta 10)
- NUCB2 (nucleobindin 2)
- RPL4 (ribosomal protein L4)
- RTKN2 (rhotekin 2)
- ZNF268 (zinc finger protein 268)
- TGFBRAP1 (transforming growth factor beta receptor associated protein 1)
- CDC42BPB (CDC42 binding protein kinase beta)
